Genes Up-Regulated Upon Heat Shock In Quadriceps Of WT Mice GSE95602
Homo sapiens, Enrichr library HDSigDB Human 2021

Study: GSE95602
Set type: gene signatures collected for Huntington's disease research
Resource: https://www.hdinhd.org/

Genes (216):
A4GALT ABI3 ACER2 ACTR5 ACVR1B ADAMTS15 ADARB1 ADGRG1 ADORA2B AFF1 AGAP2 AHSA2P ALDH1B1 ANGPT2 ANKRD34A AOX1 APBB3 ARHGAP25 ARL4D ARRDC2 ARRDC3 ASTN1 ATOH8 ATP2C1 BAG3
BCL2L1 BHLHA9 BTBD16 CA14 CACNB4 CALR4P CASTOR1 CCDC110 CCL15 CCL23 CEBPB CEBPD CIMAP1D CNKSR3 CNPY4 CPN1 CTDSPL CTTNBP2NL CXCR1 CXCR2 DCLRE1B DDIT4 DEDD2 DENND3 DIO3
DNAJA1 DNAJA4 DNAJB1 DNAJB6 DRC11L DRC12 E2F7 ELL2 ENC1 ERCC5 ERRFI1 F10 FAAP100 FAM107A FCGR2A FCGR2B FCGR2C FGFR3 FHIP2A FOXF1 FOXO1 GADD45A GADD45G GCNT1 GCOM1
GFI1 GPR141 GRAMD1B HDC HHIPL1 HMOX1 HORMAD2 HSP90AA1 HSP90AA4P HSP90AB1 HSP90AB3P HSPA1A HSPA1B HSPA1L HSPA4L HSPB1 HSPD1 HSPE1 HSPH1 IL11RA IL1R1 IRF8 KCNA5 KCNG1 KCNK1
KLF15 KLHL38 LAMP5 LIN7A LNX1 LPIN3 LRCH1 LRRC58 LRRC8A MAFF MAP3K6 MBOAT7 MC1R MCF2L MGAT4A MIDN MN1 MNDA MT1X MT2A MUSK MYO16 MYZAP NCF1 NCF1B
NCF1C NEDD4L NFKBIA NFKBIZ NLE1 NOCT NR1I3 NR4A3 NT5DC1 NUDT18 OPN5 OPRL1 OSMR OVOL1 P4HA1 PALM2AKAP2 PAWR PDE4D PER1 PID1 PIM3 PLXNA2 PNMT POLR2M PPP1R3C
PRICKLE3 PRSS43P PYHIN1 RAB33A RAPGEF5 RBM42 RIN3 RNF144B S1PR1 SASH1 SCAMP3 SCN2B SEMA6B SEMA7A SH2B3 SIK1 SLC10A6 SLC1A1 SLC22A4 SLC25A25 SLC25A33 SLC30A2 SLC35A4 SLC37A2 SLC43A3
SLC5A3 SLC7A5 SLC7A8 SLC9A1 SNRK SORBS3 SOX4 SPSB1 STARD3 STC1 STC2 STIP1 STPG2 SWT1 SYNJ2 TENT5B TGM2 TINAGL1 TIPARP TMC4 TMED8 TMEM229B TMEM252 TMEM33 TOB2
TPH1 TSC22D3 TUBGCP4 TYRP1 UCP3 UMODL1 UNC45B USP2 USP54 VSIG2 WBP1L WNT1 XPNPEP3 ZFP36 ZNF474 ZNF606
